Organism: Homo sapiens
Source: Enrichr library LINCS L1000 Chem Pert Consensus Sigs
Set type: genes differentially expressed after treatment with a drug or compound
Resource: https://maayanlab.cloud/sigcom-lincs/#/Download

Up-regulated or higher (242):
PPP1R3C, JCHAIN, FAM111A, SVIL, FABP6, HLA-DQA1, MAGEB2, ACTA1, MAGEH1, DDX47, COL6A2, ATP6V1D, MAGEA12, IPO5, LGR5, KLK11, CD9, ITGA6, CDC20, GUCY1B1, EPHB4, LMOD1, ITGAE, KLK2, REXO2,
S100A12, HMG20B, ZNF22, SNRPD2, CNN1, ANGPT1, MAD2L1, OXSM, DES, PDGFC, CCNB1IP1, DEPTOR, SERPINB9, PLEK2, AMIGO2, PRKD3, POU2AF1, RNF7, TNC, SHB, MED21, B4GALT6, LTF, TEX10, IPO13,
FST, CD8A, TUBB6, SKP2, HS3ST3A1, LPAR6, MB, TST, CSRP2, EPN2, GYPC, DNAJC9, ENO3, CNN3, LGALS1, TGM2, RAMP1, TGFB1I1, KLK3, GLB1L2, CD99, IVNS1ABP, TFF1, MDK, DCK,
CD3D, COPS7A, IRF8, MME, PIEZO1, LDOC1, PLBD1, GSTO1, FXYD3, NMD3, SC5D, ADAMTS1, FLNB, KCNMB1, ALDH1A2, NXN, RTN2, TRMT61B, HSPB7, CCNB1, LCN2, EMILIN1, HDDC2, MYBPC1, LEF1,
TPM3, NKX3-1, CAPG, SDC1, PCP4, REG3A, TMEM158, MTERF3, FIS1, PRAME, CKB, SCD5, LDHB, IDH2, SERPINE2, VIM, STEAP1, DHRS3, PCNA, SPRY2, PDZRN3, SMTN, LDB3, QPCT, CD52,
MDFIC, MRPL40, HERPUD1, MAGEA3, PLCB1, GALNT12, TIMM9, KLK6, CAV1, MN1, ZNF32, S100A8, TMPRSS2, SMPX, TPM4, RAB23, PDE4B, ACTC1, CD53, KLHL41, STAM, SLCO4A1, MS4A1, ELP5, HMBS,
GNAS, SFRP1, POLE2, ST6GAL1, SRC, IFT57, CHST2, MSMB, TMEM131L, PROM1, ITGA4, MYBL1, ABHD10, FXYD5, S100P, CCL2, UBAC1, JAK2, CETN2, GSTP1, VCAN, CCNG2, SERPINB6, TTN, ETHE1,
NDUFAF4, SINHCAF, CRYBG1, HOXB2, DIP2C, PLCL1, SMAGP, ASS1, NMU, ANPEP, NRP1, DNM1L, EXT1, RGS10, WNT5B, S100A9, KANK2, CEMIP, SSX1, MRPS16, PHYH, COL15A1, MAGEA10, CD200, DNTT,
SPON2, DPM3, COMMD3, BLNK, PTRH2, PFN2, TRAPPC3, PGF, RGS2, PRPS1, LYZ, MAGEA6, GDF15, HACD1, IFI16, COA1, SRPX, LAT2, TNNC2, SLN, EMX2, PKIG, FHL1, RLN1, TIMM8B,
LAMTOR5, MAGOH, MLXIP, PRC1, SESN1, ADA, ABL1, TBC1D9, PLAAT1, CCNE2, GTF2A2, ELK3, TOP2A, NID2, FOXD1, DLGAP5, ZFP36L2

Down-regulated or lower (246):
SFPQ, DST, GCH1, ASPN, FOSB, CTSA, IGFBP4, CXCL14, ACSL5, CSNK1A1, FBXW12, FBXO2, C1QB, SRPK1, STEAP3, CNR1, IFI6, CDK2AP2, CPSF6, NFKBIA, SARAF, PAN2, FBXO11, THBS1, SPINK1,
IRX5, CST3, MCTP1, SCG5, LEPROT, PLPBP, MBP, DAXX, KDSR, LAMB3, PCSK1, LAPTM4B, MCCC1, CFH, MAP7, PAF1, TAOK1, RBP1, SCG2, CNOT7, NUCKS1, SRD5A1, ZNF160, CYBB, AQP3,
TYMP, TM7SF3, CYB5R1, AHCYL1, TOMM20, RAB14, PTHLH, DCLK1, TXLNA, AP2A2, OLFM1, HSPA1A, HAUS2, NR4A1, HELLS, STAB1, EPHX1, DNAJC12, PPP2R5E, FCGBP, OASL, PUF60, PER3, CPM, SELE,
ABLIM1, GALNT10, TXNDC9, PPP2R2B, CAMLG, PRTN3, YWHAB, BASP1, KRAS, HMOX1, PTPRN2, PGAM1, CDKN1A, NUDC, CSNK2B, PRG2, COMP, SLPI, IMPACT, VAPA, RNASE1, KLF9, VAT1, CTSC, DIRAS3,
RETREG2, SMAD2, VAMP2, TLR4, ADD3, ADH1C, MCOLN1, NTRK2, COL11A1, TOX3, SQSTM1, PLPPR4, GAL, IGF1R, C2CD5, SELENOP, WDR7, INSM1, BST2, SERINC3, KLF5, G3BP1, TUBB2B, TUBB3, AZU1,
CIRBP, BRD4, EIF5B, EPYC, IFIT1, MSX1, C1QA, HNRNPAB, ANOS1, TLR2, ANO1, ARID4B, AIM2, BRD2, RAP1GAP, MAFB, CPA3, CLC, PCDH9, PRRC2C, SCD, MNT, ZFAND5, THBD, HECA,
ENPP1, RUNX1T1, SMAD3, SLC39A8, TUBB2A, PDK3, CCL8, QDPR, SOBP, CD81, TNFAIP6, RTN3, PER1, MARCKS, ALDH3B2, SYBU, CYP4B1, HAL, TXNL1, SULT1A1, PPFIA1, ECM2, GATA3, LAMP1, HNRNPK,
SCGB2A2, IFI27, SDC4, PIGT, ANK3, PON3, GLDC, RNF167, CADM1, NLGN4X, NSMF, TENT5A, RELB, PFKFB3, HMGN5, PHF20, STXBP2, LARP1, ADGRG2, CXXC1, PDGFD, CLEC2B, DNAJA3, ZBTB20, CYCS,
PAPSS2, GPI, SAT1, SFRP4, LHFPL2, EIF4EBP1, CXADR, BCL6, KLF13, F3, NINJ1, PTCH1, RBM34, FOXJ3, GPM6B, MMP13, CLU, SF1, ZMYND8, C3AR1, CD163, PTPRZ1, DYNC1LI2, BAG6, ASCL1,
KHDRBS1, CLEC3B, HNRNPU, EIF4G2, KLF6, SYT1, GRAMD2B, MATN2, RBP4, SLC75A1, BEX3, IGF1, RAB11FIP1, AMDHD2, AGTR1, ACKR3, TMEM45A, VPS4B, MTCH1, SLC26A2, SNTB2

Set: Pregnenolone-Succinate
